Organism: Homo sapiens
Source: Enrichr library Disease Perturbations from GEO
Set type: genes differentially expressed in disease samples or models against controls
Resource: http://www.ncbi.nlm.nih.gov/geo/

Up-regulated or higher (335):
ADA2 ADD3 ANXA6 AP1S2 APOE ARHGAP45 ARHGEF18 ARL4C ARL5A ARPC5 ATF4 ATP6V0B B2M BTG1 BTN3A2 CANX CAPRIN1 CBFB CCL18 CCL2 CCL5 CCR2 CCR5 CCR7 CD14
CD163 CD2 CD247 CD302 CD3D CD3E CD48 CD53 CD69 CD8A CDKN1B CELF2 CHIT1 CISH CLEC2B CLIC1 CNIH1 COPB1 CORO1A CPVL CRLF3 CSF1R CSF2RB CST7 CX3CR1
CXCL10 CXCL13 CXCL9 CXCR4 CYFIP1 DAZAP2 DCP2 DDOST DDX5 DEFA3 DHX15 DPYD DSE DYNC1I2 EEF1A1 EEF1B2 EEF1G EEF2 EIF1 EIF3CL EIF3E EIF4G2 EML4 F13A1 FBL
FCGR1CP FCGR2A FCGR2C FCGR3A FCMR FCN1 FGL2 FOLR1 FPR3 FXYD5 GBP1 GBP2 GCH1 GDI2 GGA1 GIMAP4 GNG10 GNLY GOLGA7 GZMA GZMB GZMH GZMK H3-3B H3P6
HBA1 HBB HCAR3 HCLS1 HECA HERPUD1 HIF1A HLA-A HLA-B HLA-C HLA-DMB HLA-DPB1 HLA-DQB2 HLA-DRB3 HLA-E HLA-F HLA-G HNRNPA1P10 HOPX HP HSD17B12 HUWE1 IDH1 IER2 IER3
IFITM1 IFITM2 IFITM3 IGF2R IL10RA IL2RB IL2RG IL32 IL7R IRF1 IRF9 ITGB2 ITK ITM2A JAK1 KARS1 KLF10 KLF2 KLRB1 LAG3 LAIR1 LAIR2 LBH LBR LCK
LGMN LHFPL2 LIPA LPAR6 LTB LY86 MAFB MAT2B MATR3 MCOLN1 MGAT1 MIR1244-3 MS4A6A MXI1 NAGK NBPF10 NFE2L2 NKG7 NR3C1 ODC1 PABPC1 PARP12 PCBP1 PCNP PDCD10
PDIA3 PDIA6 PF4 PGAM1 PHB2 PLA2G7 PLAAT4 PLAC8 PLTP PMP22 PPA1 PPBP PRF1 PRKAR1A PRKCB PSMB8 PSMB9 PSME1 PTPRC RAB27A RACK1 RASSF2 RBM39 RFTN1 RGS2
RNASE6 RPF1 RPL10A RPL12 RPL13 RPL13A RPL13AP6 RPL15 RPL18 RPL19 RPL21 RPL23A RPL24 RPL26 RPL27 RPL27A RPL29 RPL3 RPL30 RPL31 RPL32 RPL34 RPL35 RPL35A RPL36
RPL36A RPL37A RPL39 RPL41 RPL7 RPL7A RPL9 RPLP0 RPLP0P6 RPLP1 RPS11 RPS12 RPS14 RPS14P3 RPS15A RPS16 RPS17 RPS19 RPS2 RPS21 RPS23 RPS24 RPS25 RPS27 RPS27A
RPS29 RPS3 RPS3A RPS4X RPS5 RPS6 RPS7 RPS8 RPSA RUNX3 S100A12 S100A8 S100A9 SAMSN1 SARAF SATB1 SEC16A SEC61B SELENOP SELENOT SELL SEPTIN9 SERBP1 SERP1 SFTPA2
SFTPB SFTPC SGK1 SIDT2 SLA SLC25A3 SLC25A6 SLC35E2B SLCO2B1 SNHG32 SORL1 SPCS2P4 SPOCK2 SRP9 SRSF5 SSR1 SSR2 STAT1 STK10 STOM STRAP TAP1 TARP TIMP1 TLR2
TM6SF1 TM9SF2 TMEM176A TMEM176B TMEM258 TMEM9B TMX1 TNFAIP8 TNFSF10 TNS3 TOR1AIP1 TPT1 TRAC TRAJ17 TRBC1 TRGC2 TRIM22 TUBA1A TXNIP UBA52 UBE2E1 UBXN2B UCP2 VCAN WARS1
WASHC2C WDR82 XBP1 XIST XPO1 XRCC5 YARS1 YME1L1 YWHAZ ZNF207

Down-regulated or lower (265):
ABCG1, ACO1, ACOT2, ACTB, AKR1C1, AKR1C2, AKR1C3, ALDH2, ALDOA, ALOX5AP, AMIGO2, ANXA1, ANXA2, ANXA2P2, ANXA5, APIP, APLP2, APOC1, APOC2, AQP3, ARHGDIB, ARPC1B, ARPC2, ARRB2, ATP1B1,
ATP1B3, ATP5F1E, ATP5MC3, ATP6AP1, ATP6V0C, ATP6V0D1, ATP6V1F, BACE1, BCAP31, BCL2A1, C1QA, C1QB, CA2, CALM2, CAPG, CAPNS1, CAPZA1, CD101, CD37, CD52, CD63, CD74, CD81, CD9, CEBPB,
CES1, CFL1, CORO1C, COX6A1, COX7A2, COX7C, COXFA4, CPE, CREG1, CRIP1, CST3, CSTA, CSTB, CTNNB1, CTSD, CTSH, CTSS, CXCL8, CYBA, CYBB, CYP27A1, DBI, DECR1, DENND5A, DNAJA1,
DTX4, DUSP1, DYNLL1, EFHD2, EGR2, ERH, EVL, FABP4, FABP5, FBP1, FCER1G, FDFT1, FGR, FHL1, FN1, FOLR3, FTH1, G0S2, GAA, GALNT12, GLA, GLRX, GNB2, GPA33, GPD1,
GPNMB, GRINA, GRN, GSN, GSTO1, H2AZ1, HADHB, HCK, HEXB, HLA-DMA, HLA-DQB1, HLA-DRB1, HLA-DRB5, HMGN1, HMGN2, HPGD, HSD17B11, HSP90AA1, HSP90AB1, HSPA1A, HSPA8, HSPB1, IFI27, IFI30, IL1B,
IL1RN, INHBA, IRAK1, IRS2, ISG15, LAMP2, LAPTM5, LASP1, LCP1, LDHB, LGALS3, LGALS3BP, LIMA1, LITAF, LMNA, LOC100133583, LPXN, LTA4H, LY6E, MAN2B1, MARCO, MDH1, MGST3, MLPH, MRC1,
MT2A, MX1, MYL6, NACA4P, NCF2, NCKAP1L, NDUFA1, NME1-NME2, NOP10, NUPR1, OASL, OAZ1, OLR1, OPN3, PAPSS1, PARP4, PCOLCE2, PDGFD, PDLIM1, PFDN5, PFN1, PGD, PGK1, PI3, PKM,
PLAAT3, PLAU, PLAUR, PLBD1, PLIN2, PNPLA6, POMP, PPARG, PPIA, PPIF, PRDX1, PSAP, PSMA6, PSME2, PTGES3, PTPN6, PTPRO, PYCARD, RAB31, RAB5IF, RAN, RBP4, RGCC, RGS19, RHOA,
RPL23, RPL36AL, RPS26, RPS27L, RPS4Y1, RTN4, S100A10, S100A11, S100A4, S100A6, SCGB1A1, SCPEP1, SDCBP, SEC11A, SERPINA1, SH3BGRL, SH3BGRL3, SLC25A5, SLC27A3, SLC7A7, SNX2, SOBP, SOD1, SPI1, SQOR,
SRP14, STAC, STX12, TAGLN2, TALDO1, TCF7L2, TGFBI, TMBIM1, TMBIM6, TMSB10, TMSB4X, TOMM6, TREM1, TRMT5, TRPV2, TSPAN3, TSPO, TUBA1B, TUBB, TUBB6, TXN, TXNRD1, TYROBP, UBB, UBE2NL,
UGP2, UQCRB, UQCRH, VAMP8, VAPA, VASP, VAT1, VIM, VSIG4, YBX1, YWHAE, YWHAH, ZNF160, ZNF706, ZYX

Set: Lung transplant rejection C0729958 human GSE2018 sample 66
Study: GSE2018
